Organism: Homo sapiens
Source: Enrichr library LINCS L1000 Chem Pert
Set type: genes differentially expressed after treatment with a drug or compound
Resource: https://clue.io/

Up-regulated or higher (185):
AAMDC, ADD3, ADH1B, ADH5, ALDH1A2, ALDH5A1, ANXA6, AOC3, AOX1, ARHGAP4, ASMTL, ATF3, ATP1A2, BAG2, BAG6, BBLN, BEX1, BTG2, C7, CALD1, CCL13, CCL4, CCL8, CCN1, CCND2,
CD1B, CD1C, CD209, CD99, CDH11, CES1, CFH, CHAC1, CILP, CKAP4, CKB, CLU, CNN1, COL18A1, COL1A1, COL21A1, CPE, CPM, CTSZ, CYBA, DNPH1, DUSP1, EDNRA, EGFL6, EGR1,
EGR2, EID1, ELN, ELOVL5, ENPP4, EPB41L3, ESR1, FAT4, FBLN1, FGFR3, FGL2, FMO2, FOS, FOSB, FOXF1, FOXN3, G0S2, GADD45B, GALNT12, GATM, GLUL, GNB5, GPM6A, GPRASP1, GPX1,
GPX3, GSTP1, GUCY1A1, GUK1, GULP1, GUSBP3, HBB, HEG1, HIP1, HLA-C, HLA-DPA1, HLA-DPB1, HLA-DRA, HLA-F, HLA-G, HMGN5, HP, HSD11B1, IDO1, IER3, IFITM1, IL1R1, ITGA4, ITM2A, ITM2C,
JUN, KCNJ2, KLF2, KRT19, LAMP5, LCN2, LEF1, LHFPL6, LRRC17, LTBP1, LYN, MAOA, MAPK13, MDM2, MEIS1, MFAP4, MN1, MXRA5, MYH11, NGRN, NR4A1, NR4A2, NUPR1, ORM1, P4HTM,
PAK1, PCOLCE2, PDGFRA, PDIA3, PGGHG, PID1, PLAGL1, PRAME, PRR7, PSMB9, PTGS1, PTN, PTPRD, RAI2, RAMP1, RARRES2, RASGRP1, RBP1, REG1A, RGS5, RPS5, RUNX1T1, SCG2, SCGB1A1, SEL1L3,
SELENOP, SERPINA1, SERPING1, SH2D1A, SHC1, SLC35E3, SLIT2, SORD, SPARCL1, STC1, SULF1, TBC1D9B, TCF21, TCF4, TFPI2, TGFA, TKTL1, TMSB15A, TRBC1, TRD, TRDV3, TRH, TSPAN7, TSPAN8, TTC3,
TYROBP, UCHL1, VPS28, VWF, WFDC2, WIF1, WLS, ZNF264, ZNF331, ZSCAN18

Down-regulated or lower (81):
AKAP1 ATMIN ATP1B1 BAG3 BASP1 BIRC2 CALML5 CCNA2 CCNB2 CD164 CDC20 CDC25B CLTA DNTTIP2 EIF2S2 ELAVL1 FCGBP FOSL1 GLS HK1 HOXC10 HOXC6 HPGD HSPA8 HSPH1
IRS2 JCHAIN JMJD6 KLK5 KPNA2 KRT14 KRT17 KRT23 KRT6B KRT7 LTF MAFF MARCKSL1 MELK MYBPC1 NEDD9 NOP56 NUP62 PCLAF PCNA PKM PLIN2 PLK1 PNP POLE2
PRPF4 PTX3 PUF60 RAE1 RNF6 RNPS1 S100P SERPINB5 SHB SLC12A2 SLC16A3 SLC38A2 SMARCA5 SRGN SYNCRIP TBC1D4 TBL1XR1 TCN1 TFAP2A TFAP2B TGFBR2 TIMM9 TM4SF1 TM9SF3 TMEM97
TPX2 TYMS UBE2C VGLL4 YTHDF1 ZMYM2

Gene set: LJP007 A375 24H-CGP-60474-1.11
